# BD-45-WH14_0.1uM

Organism: Homo sapiens
Source: Harmonizome dataset NIBR DRUG-seq U2OS MoA Box Gene Expression Profiles
Set type: drug perturbation
Association: gene-drug perturbation associations by differential expression of gene following drug perturbation
Measurement: gene expression by RNA-seq

Dose=0.1uM, HC067047, TRPV4 gene inhibitor targeting TRPV4 (Novartis, 2742550)

Increased expression (2):
- NT5DC2 (5'-nucleotidase domain containing 2)
- CDKN3 (cyclin dependent kinase inhibitor 3)

Decreased expression (1):
- RPS28 (ribosomal protein S28)

Link: https://pubchem.ncbi.nlm.nih.gov/compound/2742550
